Organism: Homo sapiens
Source: Harmonizome dataset Tahoe Therapeutics Tahoe 100M Perturbation Atlas
Set type: drug perturbation
Association: gene-drug perturbation associations by differential expression of gene following drug perturbation
Measurement: gene expression by RNA-seq

Increased expression (100):
DDX1, LPIN1, HSP90AA1, HNRNPU, RPS6, CCT3, SMAD3, HSP90AB1, ITPRID2, TIMP3, CENPF, CEP95, ENAH, SLMAP, EIF3A, MYCN, SMARCC1, STC1, HMGB2, GPC5, LCORL, SEPTIN9, KMT2E, MAP3K1, PLAT,
CCND1, MKI67, IGF2, LAMC1, SPATS2L, CDC27, PCNX2, TPM3, YWHAE, DSTN, SPTBN1, MAP1B, RUNX1, NRIP1, ITGA2, PELI1, ANO6, PNN, PPIG, PALM2AKAP2, ITGA11, TRIB2, HMGA1, RC3H1, DDX56,
NIPBL, AP2B1, SPRED1, GULP1, GLS2, DCBLD2, CAB39, NES, KIF23, TOGARAM1, HADHA, CAMKMT, SET, SRP9, NUP153, PCCA, KHDC4, YWHAG, HNRNPDL, MIS18BP1, AHCTF1, NUCKS1, SKA2, ANGPTL4, EIF3J,
BZW1, RAB10, SPOP, ARHGAP21, PSMD11, LOC102724023, BNIP3, SMURF2, HPCAL1, PSME4, CALU, RB1CC1, SREK1, PPA1, PITPNB, ZNF146, NT5E, ACTR2, RAD23B, SEC63, MYH10, CCDC32, EEF1G, KPNA4, SDCBP

Decreased expression (100):
GAPDH NRG1 LSAMP RBMS3 AKAP12 NALF1 TMSB10 NDRG1 TCF7L2 PTPRD VCL CDH10 LIMCH1 PABPC1 UBR5 NCAM2 VIM RNF213 NREP THSD4 COL4A5 SYT1 NFAT5 RPS24 IMMP2L
LGR5 RPL34 TPST1 PTPRM CUX1 WSB1 PRKCA ZSWIM6 AUTS2 HSP90B1 TLE4 MAPK10 AKT3 EXT1 HELZ B2M DGKH SIK2 NPEPPS ANTXR1 TAS2R14 ERO1A TPT1 SLC38A2 ANKRD12
CNTN4 MEIS2 FNDC3A PLEKHA5 ZCCHC7 WAC ASAP1 UBR3 SLIT2 TMTC2 KLHL13 ANKS1B BBX HAND2 RPL38 FAM162A ZBTB20 PACS1 FTL NBEA KDM5B TAF15 UBE2D3 CSNK1A1 EEF2
BPTF SLC8A1 GNAS BRAF ACBD3 YAP1 NPAS2 PKM FRMD4A ARID1B HNRNPH1 MKLN1 SMYD3 FLNB RPL23 LPP SPARC MTHFD1L TANC2 MGAT5 TMEM123 ADGRB3 PLPP1 GLG1 FXR1

Set: Verteporfin_CHP-212
Verteporfin perturbation in CHP-212 cell line (Tahoe Therapeutics)
